Organism: Homo sapiens
Source: Harmonizome dataset LINCS L1000 CMAP CRISPR Knockout Consensus Signatures
Set type: gene perturbation
Association: gene-gene associations by differential expression of gene A following perturbation of gene B
Measurement: gene expression by L1000 assay

Increased expression (249):
DNAJA3, ADO, HS2ST1, GSTM3, SH3BGRL, PCP4, NRGN, CXCL14, TPSAB1, LYZ, OLFM4, FASN, BASP1, TMEM158, FGFR3, CXCL9, FBP1, SERPINI1, CAMKK2, LGALS1, SLC37A4, MYBL1, NIBAN1, RNASE1, IDO1,
GGT1, DCK, RPS4Y1, MAP7, VCAM1, CCND2, TIMM22, CCL5, HOPX, RAD23B, LSM5, CD320, FST, LDOC1, PHACTR2, SNX7, SLC15A2, ZBTB18, CPVL, PPP3CA, SRGN, TMEM165, CRIP2, JCHAIN, TARP,
SFTPA2, THAP12, MAD2L1, TMSB15A, DAB2, DACH1, RXRA, CLEC10A, CSF2RB, CST3, MEX3D, SPTSSA, GNG10, INSIG1, AKR7A2, LBR, SPOCK1, ABCC1, MGAM, SFTPC, TGFB1, TCEAL1, CPA3, MICAL2, DCXR,
DEFA4, MAOA, TSPAN4, GZMK, PMP22, ACAT2, CBR4, TXNDC9, APOD, DMBT1, HBB, NADK, LST1, LGALS2, PLA2G7, HS3ST1, PDLIM3, ATP8A1, SMYD3, S100A4, COMMD8, G6PD, AKR7A3, CCR1, SLC47A1,
SDF4, EMID1, TFEC, DEFA5, BIN2, COMP, LGR5, CENPU, ASF1A, LGALS13, SLC6A8, KCNS3, FOXM1, GZMB, GPNMB, ACSL5, AKR1C3, PTGER4, DEFA6, PRKACB, ITGAE, ACP5, CCNB2, CREBL2, LMNB2,
G3BP2, SPINT2, ADAMDEC1, TIMELESS, TMEM106C, TSPAN12, ALDH4A1, SEC23A, CCR5, HADHA, PPP3CB, TTC38, HLA-DMB, NSMF, PLA2G2A, TMX1, ENO1, AMD1, GCA, ADAM9, UGT2A3, IL2RB, GANAB, CD36, BMI1,
DGKZ, RACGAP1, NEMP1, CD46, ARMCX6, ATF1, ACTR3, GNA11, IGSF6, GUSB, AKAP7, CDC7, ELOVL6, NOTCH2, DAPK1, GNAO1, NPY, NUDCD3, ARFGAP3, ENC1, ABCB6, PLN, H2AZ1, CAMP, CEACAM8,
KAZN, PDPK1, PLOD2, DNASE1L3, VBP1, GGTLC1, AP1AR, CDCA4, CRYM, RNF43, EIF4E, CCDC47, PKM, HMGB3, PDE4D, COPS4, ITGB3BP, BGN, LGR4, ZNF518A, EFHD2, ABCA2, CADM1, CTNNBIP1, DVL1,
FUCA1, SIDT2, SUB1, ID1, FKBP1B, BIRC5, PLD3, TBX3, DLK1, MTMR2, REG3A, CBX3, PPM1B, FGR, UBA2, CSGALNACT1, TOX3, CCNG2, CD2, BPI, NPM3, SOAT1, HBD, SLC44A4, DNAJB14,
KLRB1, P3H2, LMO3, LTBP2, DDAH1, BNIP3, CCDC92, SLCO4C1, ABCC4, APOBEC3G, CHN2, PLCB3, CD9, ACSM3, FCER1A, CHI3L1, PRG2, PRF1, SFTPD, FARP1, NELFB, LRP2, CD302, TMEM126B

Decreased expression (250):
HSPB1, ASS1, HSPA1A, CXCL8, KLK10, S100A7, RGCC, CHAC1, FIS1, DEFB1, KLF6, SLPI, EGR1, EIF5, KLK6, ATF3, PMAIP1, KLK11, KRT14, GPM6B, ETFB, SCGB2A1, XIC, ZMAT3, MX1,
TNFAIP3, CFB, CRABP2, FGB, CSRP2, CDKN1A, HSP90AA1, TRIM29, LGALS3BP, MUC16, STC1, CRYAB, MVP, TUBB2A, AREG, KLK8, HSPA2, CCN2, SERPINB3, DIPK1A, PI3, TRIM22, SPRR3, ANXA1, RCAN1,
PELI1, H2BC5, IFI27, EMP1, SERPINB2, THBS2, ZNF91, EIF6, CXCL1, SERPINA5, TUBB2B, ZNF165, FGG, IGF2BP2, AKIRIN1, AKR1B10, ANKRD11, ISG20, HSPD1, CARMIL1, INSR, HSPH1, RND3, DAXX, OPHN1,
CXCL5, PPP1R15A, ZKSCAN1, HSPA6, NOLC1, BIK, C3, STAT3, SOX4, WDR7, CYP4B1, SELE, ELL2, ZNF430, GAS6, ANO1, RBM39, LRRFIP1, PLIN3, DSP, BHLHE41, CCL20, AHSA1, MCL1, CRK,
RRAD, IER5, BTG3, SERPINB4, PSMB8, DNAJA1, KLK7, CTTN, ALDH3B1, PERP, TFAP2C, CHGB, ZSCAN18, DOK5, PLAUR, SEMA3A, DNAJC2, LY6D, GPRC5A, UFC1, EGR3, RELB, CLTB, ZNF394, FXR1,
OAS1, LAMA3, OGA, PDZD2, C1S, STC2, MEIS1, GRAMD2B, TNFRSF10B, GAB2, ATF6, HSPA12A, SCD5, CEMIP, FBXL12, CLDN10, RTCA, TFRC, SCNN1A, CP, RHCG, MYOF, FHL2, RSL1D1, FOXD1,
TPM2, OXTR, PRNP, FOSL2, PLK2, SPRR2B, HBEGF, BHMT2, UBE2H, ADA, AHNAK2, SPRED2, KLF7, NEFM, AK1, SRPX2, SLC2A3, HMOX1, SLC12A2, KLK5, KLHL24, BCL3, NFKBIA, RIOK3, DCHS1,
ZFP36, LIF, KLK13, H2BC12, YBX3, RHOBTB3, BTG2, ALDH5A1, MCM2, IRS2, MED6, AOPEP, LAMP3, SIGMAR1, TP53I3, RBM34, TIPARP, ITM2C, ETHE1, LCN2, OXA1L, ASNS, SCEL, S100A14, KLF9,
IL6, MT1X, DHRS3, YPEL5, NR4A2, CAV2, MAGEA12, KRT13, MBOAT7, EMC2, ISG15, POLDIP2, PER1, ATF4, GBA1LP, RARRES1, LAMA2, BAG3, ADAM10, APOLD1, DDIT3, IL36G, PCBD1, HACD3, ABCG2,
DUSP4, MYO1B, DKK1, CALB1, CCNG1, CIAO2B, SERINC1, IGF1R, KDSR, PDZK1IP1, UBXN7, SERPINA3, YIPF5, PNMA8A, CLIC5, AUTS2, PABPC4, SEMA3B, RUNX1T1, ZNF331, CDC42SE1, TCP1, GABPB1, SERPINB5, MAGEA1

Gene set: IDH3B
isocitrate dehydrogenase 3 (NAD+) beta. Isocitrate dehydrogenases catalyze the oxidative decarboxylation of isocitrate to 2-oxoglutarate. These enzymes belong to two distinct subclasses, one of which utilizes NAD(+) as the electron acceptor and the other NADP(+). Five isocitrate dehydrogenases have been reported: three NAD(+)-dependent isocitrate dehydrogenases, which localize to the mitochondrial matrix, and two NADP(+)-dependent isocitrate dehydrogenases, one of which is mitochondrial and the other predominantly cytosolic. NAD(+)-dependent isocitrate dehydrogenases catalyze the allosterically regulated rate-limiting step of the tricarboxylic acid cycle. Each isozyme is a heterotetramer that is composed of two alpha subunits, one beta subunit, and one gamma subunit. The protein encoded by this gene is the beta subunit of one isozyme of NAD(+)-dependent isocitrate dehydrogenase. Three alternatively spliced transcript variants encoding different isoforms have been described for this gene. [provided by RefSeq, Jul 2008] (NCBI Entrez Gene Database, 3420)
Link: https://ncbi.nlm.nih.gov/gene/3420
